Gene list: CPC005 HA1E 6H-vorinostat-10.0
Species: Homo sapiens
Database: Enrichr library LINCS L1000 Chem Pert
Set type: genes differentially expressed after treatment with a drug or compound
Resource: https://clue.io/

Up-regulated or higher (152):
TAF7L, PROS1, GADD45A, BCL6, ADAMTS8, HSPH1, CBFB, GABRA6, NR4A3, KIF18B, MTHFD2, NPHS2, ASS1, APBA1, AOX1, AHCYL2, KIR3DL1, MCOLN1, IFI44L, ASRGL1, CRISP1, APAF1, ACO2, COPZ2, HIC2,
HEMK1, PLS1, AMACR, NRSN2, ETAA1, TCF20, FKBP3, DLEC1, FRMPD1, IGHM, EBLN2, NR0B2, CD164, MELK, AKR1C3, ABRAXAS2, APLP1, APOBEC3A, COPS8, ANKRA2, DRD1, ITGB4, CYP2R1, AP3S2, TRIM2,
CYP11A1, NPHP4, ADH5, ABCC8, ATAD2, CALCRL, C5, DMTN, OAT, CTSB, DDX52, UBE2C, PAGR1, CNOT3, RUFY3, DAPK1, HMOX2, FBXO24, FZD1, ITGB3, B3GALT4, ARID1A, C2CD2L, CAMK2B, CYP1A2,
ZNF586, GNAI3, EXOG, CLPX, GOLGA1, CPOX, CCDC144A, ABCC6, IL16, RASA1, QTGAL, BIN3-IT1, ALDOB, C6orf47, CTNNA1, GAL, CRYGB, COL18A1, GNB5, CNOT8, CLTA, IFT81, BAX, CES2, PRNP,
ARG2, TMEM97, FCGR2C, GUCY1B1, APOE, RETREG2, DNAH3, TCF12, COPS7B, DHRS12, ISOC1, DKC1, TEDC2, ARHGAP28, CUL4B, MTERF3, KCNH6, COL1A1, DCTN5, ATF7IP, NOTCH1, B9D1, LMAN1, CIZ1, KAZALD1,
APLNR, ATP6V0A2, ANGEL2, CRCT1, LAP3, COCH, LILRB3, CHRNA3, ESR1, CHRDL1, CCNA1, ACAA2, CCKBR, CA12, APEH, NR0B1, AURKA, FBXL12, CPNE6, GUCY1B2, NUDCD3, ELK1, ARFIP2, C6orf120, ATP6V1F,
PRAMEF11, NAXD

Down-regulated or lower (129):
GABRR2, BAZ2A, RPN1, SMNDC1, PTPRF, APC2, ELF5, EIF4A1, RFX5, GNPDA1, ARID5B, ARHGAP25, MOG, EPHB1, PCM1, ADM, GAPDH, DOCK6, PNMA2, MTCL1, ELK4, ASGR1, AZIN1, AHNAK, PTPN1,
NUDT21, KCNH2, TRMT5, CASP3, CTRL, BOP1, AASDHPPT, MYL9, CALY, HOXA11, DNAH9, CHD3, FDFT1, ACTR2, ALX3, BAHCC1, LYRM1, ADCY2, GAS2, CCHCR1, B3GALT1, AKT3, BMP4, RECK, JPT2,
DNAI2, BBS4, CD52, CEP43, ARIH2, TP53BP1, QKI, BMP6, IGF2R, HLA-DMA, EIF4G1, BRF2, LOC339290, ADGRE3, ATF4, MAPKAPK2, APAF1, ELMO1, LMX1B, CBX3, GNL3L, LPCAT4, CLPP, CISD1, DMAC2L,
P2RY13, HSD17B11, GMIP, RFC2, HAVCR1, HRC, AIMP2, FGA, OGT, GPR137, MPP3, DPYSL3, MYO1F, DTNA, TMCO1, MNAT1, RBPMS, NQO2, AARSD1, RUVBL1, DNASE1L1, KNG1, JMJD6, ZNF10, ARL3,
SH3BP5, FHL2, DDX43, GAA, PUS7L, RAC2, NPR2, ARHGEF3, BRD4, CD28, NTRK2, ACTR5, GORASP2, BCR, DAXX, CDH18, NUS1P3, DSP, ARHGEF40, ASMT, NMT1, ATP6V0E1, TUBB6, GET1, DDX3X,
APOBEC3G, LINC01565, OXA1L, TIMP3
